melanoma DOID-1909 human GSE6887 sample 949
Homo sapiens, Enrichr library Disease Perturbations from GEO

Study: GSE6887
Set type: genes differentially expressed in disease samples or models against controls
Resource: http://www.ncbi.nlm.nih.gov/geo/

Up-regulated or higher (285):
ACOT9, ACP2, ADAMTS6, AFG2B, AGPAT5, AHR, AJUBA, ALOX15B, ALX4, ANGPT2, ANK1, ANKRD40, AOC2, ARCN1, AS3MT, ASIC3, ATP2A2, BCAS4, BPI, C1orf115, C22orf39, C7orf33, CALD1, CCDC116, CCDC47,
CCDC81, CCER1, CCKAR, CCL28, CCL3, CCR4, CD2AP, CD38, CDC6, CDH6, CDKN1B, CDON, CDY2A, CENPK, CENPN, CETP, CLDN14, CLEC9A, CLRN3, CLU, COCH, COL23A1, COPS9, CPD, CREM,
CRTAP, CST1, CST11, CTLA4, CXCL12, DDX43, DEFA3, DENND1B, DGCR2, DNAI2, DNASE1L3, DPP3, DRD5, DUSP8, ELF4, EPB41L4A, EPB41L5, ERRFI1, FAM86C1P, FDCSP, FKBP6, FMC1, FSBP, FSCN3, FUT1,
GATA1, GEM, GEMIN8, GFOD1, GLDC, GLT1D1, GNG11, GNG2, GNRHR2, GPAT3, GPR161, GRIN3B, GRM3, GSTA2, GSTA4, GSTM4, H2AC15, HDGFL3, HOXA7, HOXD12, HOXD8, HSD11B2, HTATIP2, HTRA4, HYAL4,
IFNG, IFNLR1, IGFBP3, IGHD, IGLV3-21, IL12A, IL6, IMPA1, INF2, IRS2, KCNQ5, KIR2DL5A, KIR3DL2, KLF11, KLRC3, KLRF1, KPNA4, KPNA5, KRTAP5-8, LAIR2, LBX2, LCE3A, LCE3C, LDHAL6A, LGR6,
LIM2, LINC00161, LINC00324, LMO1, LOC338620, LRRC43, LRRC70, LTK, LUZP1, MACROD2, MAGEE2, MAP3K13, MAS1, MC3R, ME1, ME3, MED13, METTL16, MLN, MMP23B, MOB3B, MRC2, MUC7, MYL4, MZB1,
N4BP3, NCKAP1, NCS1, NEK3, NIM1K, NIPA1, NME8, NPTX1, NR2F6, NRCAM, NTN1, NTN4, NUFIP1, NXPE1, OR10H5, OR1L6, OR8B12, OSR1, P2RY11, P3H4, PARP15, PCAT4, PCDH1, PDCL2, PDE8B,
PDGFB, PDZD8, PHF1, PHTF1, PIK3R5, PIWIL1, PKIA, PLA2G2E, PLD2, PLXNB1, PMCH, PNOC, PPP1R17, PPP4R1, PRF1, PRR15, PTBP1, RAB39B, RAP2C, RASGEF1B, RERG, RETREG3, RGS7BP, RIMKLA, RRP1B,
RSPH6A, RTKN, RUBCNL, RUNX1, SAMD14, SAP30, SEC14L3, SELE, SERPINA10, SETD9, SEZ6L2, SHCBP1, SIAH2, SIGLEC5, SKA3, SLC12A2, SLC25A51, SLC27A6, SLC2A4, SLC44A3, SLC4A9, SLC6A9, SLCO4A1, SMIM3, SNX15,
SOD3, SOX11, SOX12, SPANXA1, SPANXC, SPATA8, SPINK2, SPSB1, SRGAP1, STK38L, STOML1, STX1A, STX1B, STXBP1, SUN3, SYAP1, SYCP2, SYTL3, TAF13, TAMALIN, TAPBP, TEAD3, TEX35, TH, THPO,
TM2D2, TMCC3, TMEM125, TMEM38B, TNPO2, TRDN, TRGV7, TRIP11, TSPYL5, TUBB1, TUBB6, TXNRD1, TYMS, TYW5, UBE2E2, UCK2, USF1, USP44, VAT1L, VEPH1, VGLL1, WDFY2, YES1, YKT6, YWHAG,
ZBED2, ZBTB39, ZFY, ZNF2, ZNF502, ZNF503, ZNF516, ZNF596, ZNF746, ZSWIM1

Down-regulated or lower (315):
ACTN3, ADAP2, ADGRG1, AIF1, ALDH7A1, ALDH8A1, ALKBH8, AMER1, ANKEF1, ANKRD55, AP3D1, AP3M2, APOBEC3A, APOBEC3B, APOBEC3G, APOC1, AQP9, ARB2A, ARHGDIG, ARSK, ATP2B1, B3GAT2, BASP1, BDP1, BEST1,
BICD1, BOC, BOD1L1, BRWD3, BST2, BTN3A1, C1orf21, C5AR1, CCDC88A, CCL2, CCL4, CD14, CD36, CD68, CDADC1, CDK11B, CEP290, CETN3, CFAP57, CFL2, CMPK2, CPM, CSPP1, CTSS, CTSZ,
CXCL10, CXCL11, CXCL9, CXXC4, CYB561, CYP11A1, CYP4F3, CYSLTR1, DAGLA, DCAF16, DDX17, DDX60, DEPDC1, DGKE, DHODH, DHX58, DNAJB2, DTX3L, EDAR, EDN1, EFHC2, EIF2AK2, EPHA1, ERAP1, ERC1,
ETV7, EXOSC5, EXT1, FAF2, FAM216A, FBP2, FBXO6, FCGR3A, FGFBP2, FGR, FOS, FYB1, GASK1B, GATM, GBP1, GFOD2, GFPT2, GIMAP8, GPATCH11, GPD2, GPNMB, GPR155, GRAMD1C, GUCD1, GZMH,
GZMK, HACD2, HCK, HELB, HERC5, HESX1, HEY1, HLA-DRA, HLX, HNMT, HOMEZ, HOXB8, HOXC13, HS3ST1, HSD17B4, HSDL1, HVCN1, IFI27, IFI30, IFI44, IFI44L, IFIH1, IFIT1, IFIT2, IFIT3,
IFIT5, IGSF6, IL1RN, INKA2, INSR, IPCEF1, ISG15, ITGA2, ITIH1, IVD, JUN, KAT6B, KCNA3, KDM4A, KIDINS220, KIN, KLF13, KLHL23, LAMP3, LAP3, LCE1E, LDAF1, LGALS2, LGALS3BP, LGMN,
LILRB2, LIMS1, LINC00260, LINC01587, LMO2, LNPEP, LOC100506282, LPGAT1, LY6E, LYN, MAP1B, MAP2K5, MAP7D2, MAP9, MARCHF1, MARCKS, MDGA1, MGLL, MIB1, MIIP, MIS18BP1, MLEC, MMP19, MNDA, MON1B,
MRAP, MS4A4A, MTPN, MX1, MX2, NFE2L3, NMNAT1, NPCDR1, NPHS1, OAS1, OAS3, OASL, OR2W1, OXR1, PAQR8, PARP12, PARP9, PCDH10, PCDHB14, PDGFC, PDP1, PEX5L, PLA2G7, PLCZ1, PLEK,
PLEKHB1, PLEKHS1, PLGLB2, PLSCR1, PMP22, PMS1, PRKAB2, PRRC1, PRSS12, PRSS55, PSMD5, PSPH, PSPHP1, PTPN13, PYGL, RAB25, RBM47, RBMY2FP, RC3H1, RERE, REV1, RIGI, RNF19A, RPRD1B, RSAD2,
RSRC1, RTP4, RUFY3, RYR2, S100A9, SAMD9, SAMD9L, SARAF, SCAF4, SCAMP1, SCLT1, SELENOP, SEMA7A, SERPING1, SINHCAF, SIPA1L2, SIRAL2, SLC16A7, SLC18A3, SLC22A1, SLC35E3, SLC9B1, SLCO2B1, SLFN13, SLFN5,
SMAD5, SMG1, SNAP23, SNRNP48, SNX27, SP110, SPATA13, SPATS2L, SPDYE1, STAT1, STIM2, STX2, SUCLG2, SYK, SYNGR1, SYT1, TAF1, TAS2R1, TASL, TBL1X, TBL1Y, TCAF1, TGFBI, TIGD7, TLR5,
TMEM51, TMEM81, TNFSF10, TNFSF13B, TNMD, TOR1AIP1, TRIM14, TRIM21, TRIM5, TRIM50, TRIM9, TRMT10B, TYMP, UBE2G2, ULK4, UPF3B, USP18, UTS2, VHLL, VRK3, WDCP, XAF1, XPC, ZBP1, ZEB1,
ZFYVE9, ZGPAT, ZNF124, ZNF248, ZNF382, ZNF415, ZNF441, ZNF467, ZNF546, ZNF568, ZNF623, ZNF644, ZNF646, ZNF654, ZNF658
